Organism: Homo sapiens
Source: Harmonizome dataset LINCS L1000 CMAP Chemical Perturbation Consensus Signatures
Set type: small molecule perturbation
Association: gene-small molecule associations by differential expression of gene following small molecule perturbation
Measurement: gene expression by L1000 assay

Increased expression (249):
DCTN2, UBE2L6, H2BC21, ECI2, GRAP2, COQ3, MAP2K6, H1-2, CD2, BTN3A1, PRAF2, SMPD1, FGD1, BLVRA, HADHA, PRRX2, RAMP1, AK1, SMPDL3B, HCP5, GRHPR, PSMB9, EFNB3, HROB, PSRC1,
S100A3, BTN3A3, PLCG1, IL11RA, COA1, CIB2, GPD1, SLC25A20, NCAPH, ACACB, NKX2-5, TIMP2, PMP22, BEX3, SLC22A17, GFOD3P, CBR1, GALR2, H2BC9, NYNRIN, S100A13, NAGLU, KAZALD1, STX12, COASY,
ASH2L, KIF11, ECH1, ACP5, CISD1, NENF, CLASRP, KLHL22, GOLM1, PSMB8, PRAME, NELFE, UBE2C, NDUFB11, PRKACB, GPX3, SH2D1A, LCMT1, SNTA1, CIDEC, CTSB, ESPL1, COL2A1, UCHL1, PRCP,
NIPSNAP1, GALT, KIFBP, SDHC, ANGPTL2, GPRC5C, SYNRG, RNASE1, SERPINB6, CD3G, ST14, ALOX15, STARD3, C1QL1, ZBED5, H2AC8, DDHD2, CLSTN1, NDUFS3, GSDMB, BTN2A2, RPA2, ABHD4, PPP1R2, STXBP1,
S100A4, VAMP5, ACAN, DTX3, KLRC3, PBK, BMP1, CRYAB, PDK2, DDX23, SNED1, ACP2, UFSP2, H2AC14, EXOSC9, CUL4B, MT1M, ITGAE, MRTFB, CCDC85B, ERCC5, IFT27, ADD3, BCL11B, HGSNAT,
SIDT2, PSME1, RNF8, GOLGA7, FKBP10, POLB, BMX, SEMA4F, RACGAP1, B4GAT1, TAPBPL, THBS3, CASP7, ERBB2, COLEC12, CDK5, TWSG1, DRC11, ADCK2, SCRG1, PRSS22, CDH17, PREB, APOO, ANKMY2,
TUBA3D, BSCL2, RNF5, TAP1, CDK16, POLR2H, FAM171A1, PEX19, CXCR3, CDCA8, RXRB, CA11, HOXD11, RAP1GAP, GALNT12, MLX, ACSF2, MATN4, PCOLCE, GLO1, PPP2R5A, FUT2, DNAJC8, LDHA, SNX6,
HOXD10, NUP107, FZD9, SNF8, CS, ADAMTS2, TOR3A, DCTN3, GALNT11, BTN3A2, PLCD1, SPC25, LTA4H, NFU1, ILK, TIA1, ING2, PIR, ELN, ASCC1, ZAP70, ARL3, POP4, LHFPL2, FIRRM,
MDK, GCNT1, DENND2B, POU3F4, XCL1, G6PC3, LAMB1, TPM1, HLA-DMA, STAMBP, ACO1, RAMP2, ENTREP3, TATDN2, CNMD, CTDNEP1, GUCY2D, IDH3G, CTDSP2, TUBB2B, COL11A2, KIFC1, LRP4, CAPN3, MYL6,
TRIM68, FURIN, GYG2, DHRS11, ADGRB1, CLEC10A, MAP6D1, ZNF76, GBP2, C5orf15, CRTAP, SPAG5, AUP1, CCL2, TMEM106C, STUM, ABCF3, ATP5MC1, NMB, XPO1, YJU2B, PCDHB6, MMP2, PDE6D

Decreased expression (235):
PTPN1, DMD, SLC38A1, FRY, SIRPB1, CNOT6, CACNA1D, SLC17A3, TAS2R16, HSPA9, ZBTB44, P2RX1, TMCC1, CDC42SE1, ITGA1, LAT2, ART4, PTPRT, ARID3A, HTR1E, GNA14, NIPBL, CDK6, DCAF13, NUFIP1,
SPRY4, GRPEL1, SOS1, ATG10, ADAM30, GTF2F2, IRAK3, TRPV5, HEATR1, ADGRE3, HTR1F, ARFGEF2, CETN1, LINC00474, VDAC1, EXOSC5, KPNA1, PRMT2IP, SLC18A1, LILRA1, SLC2A9, DELE1, CD93, RAB3GAP1, AZIN1,
FGF12, TP63, STARD13, IARS1, SEC63, SARS1, STARD5, KCNA3, STXBP2, CSNK1A1, IL36G, TCHH, BAHCC1, UGT2B28, EDEM3, CYP11B1, TAAR3P, LAMA2, SMG1, SPIN1, MED13, GDF15, ST6GALNAC5, AGPAT5, KHDRBS3,
RTN2, TMEM212, RAP2B, SLC35E1, ETS2, PTER, KCNMB3, ETV6, CHM, CHD1, RAB21, TSHZ2, OAS2, GTPBP4, RPA4, OR2B2, EIF3M, PLXNA2, DDX42, HECW1, SAP30L-AS1, CALCR, VPS53, WRNIP1, NEAT1,
MYF5, NOP53, AHR, STC2, RGS5, IER5, ALDH3B2, ASH1L, TSC22D2, SLC25A37, PTEN, ATF7, ATG16L1, OR10H3, CEBPB, GNL3L, IL1A, C7, ERCC4, ERC1, HACD3, NLRP3, TRIB3, FOS, ADAM17,
DENND4A, THSD4, SH2D3C, TAF4B, GJB3, INHBC, CD47, APOBEC3A, CCZ1B, LAD1, RBM39, RB1CC1, ARF6, AEN, RGSL1, TARS1, SLC7A9, AKT3, PPP1R12B, HMBOX1, TOMM20, ZBTB43, SPTA1, RNF115, RRH,
MAGI1, SH2B2, PON3, SIGLEC15, PROZ, SLC17A1, PPFIA2, RPL12, HOOK1, CEP83, SAP18, PDPR, NR1H4, SEMA3F, LILRA2, SCAI, MTAP, ABCB1, ZNF493, PROSER1, GPLD1, MAFG, FRMPD4, TNFSF15, CDC42BPA,
SHBG, CDH18, USP34, HUNK, MYO1B, OGT, PID1, DSCAM, RPS24, EFR3B, LRTM1, FBXW2, SLC38A2, GUSBP3, HELZ, ARID4B, ADGRE2, CC2D2B, AOX1, SYCP1, DNAJB14, CCDC198, HYAL4, TBC1D8B, KIF1A,
STK4, NR4A2, RAB14, IKZF2, DLGAP2, GALK2, TNIK, GPR22, CCNT1, FSCN3, RAPGEF5, UPB1, CDC42EP3, RPL4, ANKRD11, CCDC7, MAP3K20, LHCGR, ALLC, CYP11B2, RIC3, ATP6V1C1, KRT23, CRYGD, GPR75,
NFAT5, ZBTB24, SLC4A8, GLUD2, MYOG, PPP1R15A, THBD, TUBGCP4, FAF2, PWAR5

Set: BRD-K25525067
